GSE140230 CtrlPBS-vs-Sirolimus Hs Islet
Homo sapiens, Enrichr library Diabetes Perturbations GEO 2022

Study: GSE140230
Set type: genes differentially expressed in disease samples or models against controls
Resource: https://appyters.maayanlab.cloud/#/Gene_Expression_T2D_Signatures

Up-regulated or higher (103):
- ADAMTS19 (ADAM metallopeptidase with thrombospondin type 1 motif 19)
- AKR7L (aldo-keto reductase family 7 like (gene/pseudogene))
- AMY1A (amylase alpha 1A)
- APOA2 (apolipoprotein A2)
- APOB (apolipoprotein B)
- AQP12A (aquaporin 12A)
- AQP12B (aquaporin 12B)
- AQP8 (aquaporin 8)
- BHMT (betaine--homocysteine S-methyltransferase)
- BUB1B-PAK6 (BUB1B-PAK6 readthrough)
- C8A (complement C8 alpha chain)
- CALB1 (calbindin 1)
- CCER2 (coiled-coil glutamate rich protein 2)
- CD3E (CD3 epsilon subunit of T-cell receptor complex)
- CEL (carboxyl ester lipase)
- CELA3A (chymotrypsin like elastase 3A)
- CEMP1 (cementum protein 1)
- CHRNA4 (cholinergic receptor nicotinic alpha 4 subunit)
- CHRNG (cholinergic receptor nicotinic gamma subunit)
- CISH (cytokine inducible SH2 containing protein)
- CPA1 (carboxypeptidase A1)
- CPB1 (carboxypeptidase B1)
- CPLX3 (complexin 3)
- CST4 (cystatin S)
- CTAGE9 (CTAGE family member 9)
- CTRB1 (chymotrypsinogen B1)
- CTRB2 (chymotrypsinogen B2)
- CTRC (chymotrypsin C)
- CYP24A1 (cytochrome P450 family 24 subfamily A member 1)
- ELAVL3 (ELAV like RNA binding protein 3)
- EMX2 (empty spiracles homeobox 2)
- EVX2 (even-skipped homeobox 2)
- FABP2 (fatty acid binding protein 2)
- FBXO40 (F-box protein 40)
- FCER2 (Fc epsilon receptor II)
- FTMT (ferritin mitochondrial)
- FXYD7 (FXYD domain containing ion transport regulator 7)
- GALR3 (galanin receptor 3)
- GP1BB (glycoprotein Ib platelet subunit beta)
- GSTT2 (glutathione S-transferase theta 2 (gene/pseudogene))
- GZMA (granzyme A)
- HRH3 (histamine receptor H3)
- HTR1E (5-hydroxytryptamine receptor 1E)
- IGLL5 (immunoglobulin lambda like polypeptide 5)
- IL1R2 (interleukin 1 receptor type 2)
- IL2RB (interleukin 2 receptor subunit beta)
- ITLN1 (intelectin 1)
- KCNK4 (potassium two pore domain channel subfamily K member 4)
- KLK1 (kallikrein 1)
- KRT6C (keratin 6C)
- KRT75 (keratin 75)
- KRTAP10-10 (keratin associated protein 10-10)
- KRTAP5-8 (keratin associated protein 5-8)
- LEFTY2 (left-right determination factor 2)
- LRP2 (LDL receptor related protein 2)
- MFSD2A (MFSD2 lysolipid transporter A, lysophospholipid)
- NEDD8-MDP1 (NEDD8-MDP1 readthrough)
- NHLH1 (nescient helix-loop-helix 1)
- NLRP9 (NLR family pyrin domain containing 9)
- NXPH1 (neurexophilin 1)
- PF4 (platelet factor 4)
- PNLIP (pancreatic lipase)
- POU4F2 (POU class 4 homeobox 2)
- PPY (pancreatic polypeptide)
- PRAMEF14 (PRAME family member 14)
- PRODH (proline dehydrogenase 1)
- PRODH2 (proline dehydrogenase 2)
- PRSS1 (serine protease 1)
- PRSS2 (serine protease 2)
- PSG3 (pregnancy specific beta-1-glycoprotein 3)
- RBAK-RBAKDN (RBAK-RBAKDN readthrough)
- RBPJL (recombination signal binding protein for immunoglobulin kappa J region like)
- REG1A (regenerating family member 1 alpha)
- REG1B (regenerating family member 1 beta)
- REG3A (regenerating family member 3 alpha)
- REG3G (regenerating family member 3 gamma)
- RFPL4A (ret finger protein like 4A)
- RGPD2 (RANBP2 like and GRIP domain containing 2)
- RHBG (Rh family B glycoprotein)
- RNASE11 (ribonuclease A family member 11 (inactive))
- RNF151 (ring finger protein 151)
- SCNN1B (sodium channel epithelial 1 subunit beta)
- SERPINE3 (serpin family E member 3)
- SERPINI2 (serpin family I member 2)
- SFTPC (surfactant protein C)
- SLC12A1 (solute carrier family 12 member 1)
- SLC22A31 (solute carrier family 22 member 31)
- SLC22A8 (solute carrier family 22 member 8)
- SLC4A9 (solute carrier family 4 member 9)
- TBC1D3D (TBC1 domain family member 3D)
- TBC1D3E (TBC1 domain family member 3E)
- TGM7 (transglutaminase 7)
- THPO (thrombopoietin)
- TNF (tumor necrosis factor)
- TREML1 (triggering receptor expressed on myeloid cells like 1)
- TRIM10 (tripartite motif containing 10)
- TSSK2 (testis specific serine kinase 2)
- UGT2B4 (UDP glucuronosyltransferase family 2 member B4)
- UMOD (uromodulin)
- URGCP-MRPS24 (URGCP-MRPS24 readthrough)
- XCL1 (X-C motif chemokine ligand 1)
- ZACN (zinc activated ion channel)
- ZNF683 (zinc finger protein 683)

Down-regulated or lower (134):
KERA, AADACL3, NKX6-2, XAGE1B, TNFSF18, LY75-CD302, KRT14, KLRC2, PCDHA13, E2F8, KRT4, BNC1, CSF3, ROS1, THRSP, CCL3L3, HBG2, RPL36A-HNRNPH2, NTS, CYP2W1, CACNG6, CTAGE4, FAM180A, S100P, SCEL,
LEP, BCL6, TFF2, ABCD2, GOLGA8O, MSLN, AGTR2, SERPINB5, ANGPTL4, CEACAM6, MROH2A, RPL9, TMSB4Y, RIMBP3C, KRT27, CHRFAM7A, CRISP3, KCNK9, ISY1-RAB43, TRPV5, NTSR2, DRP2, SLC6A14, PNOC, HCAR2,
RGPD4, KRT24, HSD17B13, S100A8, ZNF730, OR1R1, ZNF716, BPIFA1, HAVCR1, POTEH, APOBEC4, NOTUM, HTR1A, ACER1, EBI3, ACAN, ST6GALNAC1, TAC3, IFITM10, HBA1, MUC5AC, HLA-G, ARG1, CTAG2, ICAM5,
RPS4Y1, KCNK13, NT5C1B-RDH14, NKAIN4, S100A5, STON1-GTF2A1L, COMP, ABCA12, NLGN4Y, DEFB4A, PPEF2, AGR2, TIMP4, TMEM253, PPIAL4C, SLC7A3, INSL5, SRY, NKX1-2, CYP1B1, ISM1, PLIN1, TNNT2, SLC7A10, CXCL5,
GIP, TNMD, TBC1D3K, MMP13, MFRP, LCN10, CST2, SAA2, PI3, NKX2-1, FOXD4L3, UBQLNL, HLA-DRB4, OXT, EPYC, MUC5B, PCOLCE2, DMBX1, PNPLA3, MFAP5, SLC24A5, SERINC4, NPIPA5, CYP2C18, CD5L,
STRA6, HBD, SERPINB7, LGALS7B, TFF1, AMY1C, DLX2, PADI1, XAGE1A
